# CPC006 MCF7 6H-ro 28-1675 ?-160.0

Organism: Homo sapiens
Source: Enrichr library LINCS L1000 Chem Pert
Set type: genes differentially expressed after treatment with a drug or compound
Resource: https://clue.io/

Up-regulated or higher (113):
- ABCA5 (ATP binding cassette subfamily A member 5)
- ACP5 (acid phosphatase 5, tartrate resistant)
- ADAM10 (ADAM metallopeptidase domain 10)
- ADAM11 (ADAM metallopeptidase domain 11)
- ADH5 (alcohol dehydrogenase 5 (class III), chi polypeptide)
- ADRA2A (adrenoceptor alpha 2A)
- ADRA2B (adrenoceptor alpha 2B)
- AKR1C1 (aldo-keto reductase family 1 member C1)
- AMACR (alpha-methylacyl-CoA racemase)
- AP2S1 (adaptor related protein complex 2 subunit sigma 1)
- AP3S2 (adaptor related protein complex 3 subunit sigma 2)
- AQP4 (aquaporin 4)
- ARFRP1 (ARF related protein 1)
- ARID1A (AT-rich interaction domain 1A)
- ASMTL (acetylserotonin O-methyltransferase like)
- ASRGL1 (asparaginase and isoaspartyl peptidase 1)
- ATAD2 (ATPase family AAA domain containing 2)
- ATP11A (ATPase phospholipid transporting 11A)
- ATP6V1E1 (ATPase H+ transporting V1 subunit E1)
- ATPAF2 (ATP synthase mitochondrial F1 complex assembly factor 2)
- B9D2 (B9 domain containing 2)
- BCKDK (branched chain keto acid dehydrogenase kinase)
- BDKRB2 (bradykinin receptor B2)
- BMP3 (bone morphogenetic protein 3)
- C1orf116 (chromosome 1 open reading frame 116)
- C2CD5 (C2 calcium dependent domain containing 5)
- CA14 (carbonic anhydrase 14)
- CAB39 (calcium binding protein 39)
- CACNG4 (calcium voltage-gated channel auxiliary subunit gamma 4)
- CACNG5 (calcium voltage-gated channel auxiliary subunit gamma 5)
- CALCRL (calcitonin receptor like receptor)
- CARMIL1 (capping protein regulator and myosin 1 linker 1)
- CAT (catalase)
- CBLL1 (Cbl proto-oncogene like 1)
- CCL18 (C-C motif chemokine ligand 18)
- CCL25 (C-C motif chemokine ligand 25)
- CCND2 (cyclin D2)
- CD209 (CD209 molecule)
- CD40 (CD40 molecule)
- CDC14A (cell division cycle 14A)
- CDH3 (cadherin 3)
- CFH (complement factor H)
- CHD1L (chromodomain helicase DNA binding protein 1 like)
- COL8A2 (collagen type VIII alpha 2 chain)
- CROCC (ciliary rootlet coiled-coil, rootletin)
- CTRB2 (chymotrypsinogen B2)
- CYB561 (cytochrome b561)
- CYP2J2 (cytochrome P450 family 2 subfamily J member 2)
- CYP2W1 (cytochrome P450 family 2 subfamily W member 1)
- CYSLTR2 (cysteinyl leukotriene receptor 2)
- DCAF10 (DDB1 and CUL4 associated factor 10)
- DLEC1 (DLEC1 cilia and flagella associated protein)
- DNAAF2 (dynein axonemal assembly factor 2)
- DPM2 (dolichyl-phosphate mannosyltransferase subunit 2, regulatory)
- DYRK2 (dual specificity tyrosine phosphorylation regulated kinase 2)
- EHD2 (EH domain containing 2)
- EI24 (EI24 autophagy associated transmembrane protein)
- EIF1AX (eukaryotic translation initiation factor 1A X-linked)
- ELAC2 (elaC ribonuclease Z 2)
- ELF5 (E74 like ETS transcription factor 5)
- EPOR (erythropoietin receptor)
- ERVMER34-1 (endogenous retrovirus group MER34 member 1, envelope)
- FBXL12 (F-box and leucine rich repeat protein 12)
- FER (FER tyrosine kinase)
- FERRY3 (FERRY endosomal RAB5 effector complex subunit 3)
- FRS2 (fibroblast growth factor receptor substrate 2)
- GARRE1 (granule associated Rac and RHOG effector 1)
- GLP2R (glucagon like peptide 2 receptor)
- GPC1 (glypican 1)
- GPR22 (G protein-coupled receptor 22)
- GREM2 (gremlin 2, DAN family BMP antagonist)
- GRID2 (glutamate ionotropic receptor delta type subunit 2)
- GTF2E2 (general transcription factor IIE subunit 2)
- GULP1 (GULP PTB domain containing engulfment adaptor 1)
- H2BC4 (H2B clustered histone 4)
- HACD3 (3-hydroxyacyl-CoA dehydratase 3)
- HCRTR2 (hypocretin receptor 2)
- HDAC1 (histone deacetylase 1)
- HEMK1 (HemK methyltransferase 1, mitochondrial release factors N(5)-glutamine)
- HLA-DQB1 (major histocompatibility complex, class II, DQ beta 1)
- HOMER2 (homer scaffold protein 2)
- HOMER3 (homer scaffold protein 3)
- HSD17B11 (hydroxysteroid 17-beta dehydrogenase 11)
- IFNA2 (interferon alpha 2)
- INKA2 (inka box actin regulator 2)
- KRT10 (keratin 10)
- MAIP1 (matrix AAA peptidase interacting protein 1)
- NIPSNAP1 (nipsnap homolog 1)
- NOL3 (nucleolar protein 3)
- NR3C1 (nuclear receptor subfamily 3 group C member 1)
- ODR4 (odr-4 GPCR localization factor homolog)
- P4HA2 (prolyl 4-hydroxylase subunit alpha 2)
- PKP3 (plakophilin 3)
- PNP (purine nucleoside phosphorylase)
- PROS1 (protein S)
- PTK2B (protein tyrosine kinase 2 beta)
- PTPRF (protein tyrosine phosphatase receptor type F)
- RAD50 (RAD50 double strand break repair protein)
- RASGRF1 (Ras protein specific guanine nucleotide releasing factor 1)
- SLC27A3 (solute carrier family 27 member 3)
- SMNDC1 (survival motor neuron domain containing 1)
- SORBS3 (sorbin and SH3 domain containing 3)
- SPAG7 (sperm associated antigen 7)
- STUB1 (STIP1 homology and U-box containing protein 1)
- SYNE2 (spectrin repeat containing nuclear envelope protein 2)
- SZRD1 (SUZ RNA binding domain containing 1)
- TAF1A (TATA-box binding protein associated factor, RNA polymerase I subunit A)
- TLCD3A (TLC domain containing 3A)
- TRIM13 (tripartite motif containing 13)
- UBE2C (ubiquitin conjugating enzyme E2 C)
- UBQLN2 (ubiquilin 2)
- VAPB (VAMP associated protein B and C)
- ZNF132 (zinc finger protein 132)

Down-regulated or lower (76):
TBX10 COPB2 AFF1 PUS7L CLEC1B ACRV1 MPP3 FN1 BCL6 EID1 CUL4B DCAF6 NR4A2 ZNF443 KARS1 ATP8B2 NPHS2 TOMM34 PGAP3 PLXNA1 KCND3 BCL2 TUBB6 PKLR RREB1
CD320 NOP14-AS1 CENPC APOA1 ITCH PODXL INF2 CTSE KCNK15 CMA1 SPPL2B PPP1R13L SLC29A1 SERPINA6 PPP2R5D RFX1 RPL18 ANK2 MTCL1 TAPBPL ASGR1 LIN7A EPB41L1 LIG3 SPINK2
ALDOA RFPL2 PRC1 RIMS2 IFT122 NOTCH1 RPA1 NPEPL1 VCP ERN1 ZNF329 NQO2 ACAD8 SLC38A6 KCNJ13 COPZ1 SRC EED MELK SLC30A10 SERPINB13 REEP4 ANO10 ING1 PPP1R14B
ALDH9A1
